CPC016 MCF7 6H-geldanamycin-10.0
Homo sapiens, Enrichr library LINCS L1000 Chem Pert

Set type: genes differentially expressed after treatment with a drug or compound
Resource: https://clue.io/

Up-regulated or higher (65):
- ABHD6 (abhydrolase domain containing 6, acylglycerol lipase)
- ABR (ABR activator of RhoGEF and GTPase)
- ACTN2 (actinin alpha 2)
- ADCYAP1 (adenylate cyclase activating polypeptide 1)
- ADH5 (alcohol dehydrogenase 5 (class III), chi polypeptide)
- AKAP8L (A-kinase anchoring protein 8 like)
- ALG12 (ALG12 alpha-1,6-mannosyltransferase)
- ATP11B (ATPase phospholipid transporting 11B (putative))
- ATP8B2 (ATPase phospholipid transporting 8B2)
- BSPRY (B-box and SPRY domain containing)
- C5 (complement C5)
- CCDC144A (coiled-coil domain containing 144A)
- CCDC30 (coiled-coil domain containing 30)
- CCL25 (C-C motif chemokine ligand 25)
- CD63 (CD63 molecule)
- CFAP410 (cilia and flagella associated protein 410)
- CFAP68 (cilia and flagella associated protein 68)
- CHST5 (carbohydrate sulfotransferase 5)
- CLOCK (clock circadian regulator)
- CNTN1 (contactin 1)
- CUL4B (cullin 4B)
- DHX9 (DExH-box helicase 9)
- DICER1 (dicer 1, ribonuclease III)
- DTNA (dystrobrevin alpha)
- DTX3 (deltex E3 ubiquitin ligase 3)
- DVL1 (dishevelled segment polarity protein 1)
- EDA (ectodysplasin A)
- EPN2 (epsin 2)
- FERMT2 (FERM domain containing kindlin 2)
- FGF14 (fibroblast growth factor 14)
- FKBP1A (FKBP prolyl isomerase 1A)
- FRS3 (fibroblast growth factor receptor substrate 3)
- FSCN1 (fascin actin-bundling protein 1)
- GADD45A (growth arrest and DNA damage inducible alpha)
- GDI2 (GDP dissociation inhibitor 2)
- GID8 (GID complex subunit 8 homolog)
- GRN (granulin precursor)
- H2BC8 (H2B clustered histone 8)
- HAVCR1 (hepatitis A virus cellular receptor 1)
- HSP90B1 (heat shock protein 90 beta family member 1)
- HSPH1 (heat shock protein family H (Hsp110) member 1)
- IGF2R (insulin like growth factor 2 receptor)
- IGHM (immunoglobulin heavy constant mu)
- JAG1 (jagged canonical Notch ligand 1)
- KCNK15 (potassium two pore domain channel subfamily K member 15)
- KDM4B (lysine demethylase 4B)
- LOXL1 (lysyl oxidase like 1)
- MELK (maternal embryonic leucine zipper kinase)
- MVB12B (multivesicular body subunit 12B)
- NREP (neuronal regeneration related protein)
- NTRK2 (neurotrophic receptor tyrosine kinase 2)
- PKP3 (plakophilin 3)
- PLS1 (plastin 1)
- PRKAG2 (protein kinase AMP-activated non-catalytic subunit gamma 2)
- RFX1 (regulatory factor X1)
- RITA1 (RBPJ interacting and tubulin associated 1)
- RPA2 (replication protein A2)
- SMARCD2 (SWI/SNF related BAF chromatin remodeling complex subunit D2)
- SSBP2 (single stranded DNA binding protein 2)
- STIMATE (STIM activating enhancer)
- TAPBPL (TAP binding protein like)
- TCTN3 (tectonic family member 3)
- TRPM3 (transient receptor potential cation channel subfamily M member 3)
- WNT6 (Wnt family member 6)
- ZNF586 (zinc finger protein 586)

Down-regulated or lower (59):
- CLDN14 (claudin 14)
- BABAM2 (BRISC and BRCA1 A complex member 2)
- CAPRIN1 (cell cycle associated protein 1)
- ZNF862 (zinc finger protein 862)
- ARL6IP4 (ARF like GTPase 6 interacting protein 4)
- STX4 (syntaxin 4)
- CDK10 (cyclin dependent kinase 10)
- ZSCAN16 (zinc finger and SCAN domain containing 16)
- ZZEF1 (zinc finger ZZ-type and EF-hand domain containing 1)
- EXOG (exo/endonuclease G)
- ZNF79 (zinc finger protein 79)
- EGFR (epidermal growth factor receptor)
- MAPKBP1 (mitogen-activated protein kinase binding protein 1)
- EBP (EBP cholestenol delta-isomerase)
- CCDC33 (coiled-coil domain containing 33)
- ATP2B1 (ATPase plasma membrane Ca2+ transporting 1)
- APRT (adenine phosphoribosyltransferase)
- AMDHD2 (amidohydrolase domain containing 2)
- PPP1R17 (protein phosphatase 1 regulatory subunit 17)
- ATP2B2 (ATPase plasma membrane Ca2+ transporting 2)
- CCDC40 (coiled-coil domain 40 molecular ruler complex subunit)
- ECEL1 (endothelin converting enzyme like 1)
- ZNF787 (zinc finger protein 787)
- GDPD5 (glycerophosphodiester phosphodiesterase domain containing 5)
- ZNF783 (zinc finger protein 783)
- TMCO1 (transmembrane and coiled-coil domains 1)
- ZSCAN12 (zinc finger and SCAN domain containing 12)
- SBSPON (somatomedin B and thrombospondin type 1 domain containing)
- ADAMTS7 (ADAM metallopeptidase with thrombospondin type 1 motif 7)
- ZNHIT6 (zinc finger HIT-type containing 6)
- CDH2 (cadherin 2)
- TLE1 (TLE family member 1, transcriptional corepressor)
- ARID5B (AT-rich interaction domain 5B)
- CHL1 (cell adhesion molecule L1 like)
- BEND5 (BEN domain containing 5)
- CEP164 (centrosomal protein 164)
- BCLAF1 (BCL2 associated transcription factor 1)
- SPAG7 (sperm associated antigen 7)
- BMP7 (bone morphogenetic protein 7)
- GP2 (glycoprotein 2)
- DYRK1A (dual specificity tyrosine phosphorylation regulated kinase 1A)
- CELF2 (CUGBP Elav-like family member 2)
- AGXT (alanine--glyoxylate aminotransferase)
- KEAP1 (kelch like ECH associated protein 1)
- ZYX (zyxin)
- CD7 (CD7 molecule)
- ZNHIT3 (zinc finger HIT-type containing 3)
- DR1 (down-regulator of transcription 1)
- B4GALT7 (beta-1,4-galactosyltransferase 7)
- ATP9A (ATPase phospholipid transporting 9A)
- PGRMC1 (progesterone receptor membrane component 1)
- CAMK2A (calcium/calmodulin dependent protein kinase II alpha)
- ASMT (acetylserotonin O-methyltransferase)
- BBS7 (Bardet-Biedl syndrome 7)
- LINC00588 (long independently transcribed non-coding RNA 588)
- ZNHIT2 (zinc finger HIT-type containing 2)
- SMNDC1 (survival motor neuron domain containing 1)
- LPGAT1 (lysophosphatidylglycerol acyltransferase 1)
- SGCB (sarcoglycan beta)
